DMRT2
Homo sapiens, CM4AI KOLF21J CRISPRi Gene Perturbation Atlas, Harmonizome

Up-regulated genes (227):
LPL, DLD, MZB1, ZNF831, ASCL2, KL, TTLL13, ANO3, ABCC12, GALR3, ABCB11, FPR2, CCL25, ESX1, GPC2, ARMCX5-GPRASP2, PAX3, NOTCH2NLR, QRFP, UCP3, SLC35G5, GPR33, SPATC1L, XRCC5, HDDC3,
GPR149, AP3B2, ZBED6, ACKR2, GOLGA6B, STMND1, CD96, ITK, SORBS1, GATB, CD274, CBLN3, PSORS1C1, VAMP7, RANBP3L, OLFML1, CRABP2, TTC9B, HPD, MAPK8IP1, OSGIN1, OR1G1, P3H2, SLITRK6, SRL,
BMX, FOXE3, GARIN1A, LY6G6D, GRM8, C4orf17, GPR146, DNASE2B, CPN2, PRR4, PITX3, GLOD5, ZNF69, PDK4, SCX, SLC28A2, CIMIP2A, KIAA1755, EDAR, OR52N1, HEATR9, ALOXE3, PEAR1, MLN, MAS1,
SLC4A1, CFHR1, ASPA, EXOSC1, EFCC1, PHOX2A, TSPAN19, AAR2, TBX3, C19orf81, NHERF4, VTCN1, STARD4, PCDHB6, KLHL6, MAP3K5, GFPT1, F7, APOH, SPINK6, FOXC1, SEC14L3, IFIT1B, OSR2, PRR35,
PDE10A, GABPB2, RAB40C, CTAGE15, CDH17, GNRH2, IFNE, DNAAF1, ST18, DNAJC22, GRB7, VAV1, EPCIP, A3GALT2, FAM177B, ITGA11, SLC52A1, DYRK1A, LIG1, ALDH1A1, SUGP2, TIPE1, OPRK1, CTSO, SULT2A1,
R3HDML, ZFP91, TTC19, ARX, C19orf85, CXCL1, ROPN1B, LAMB2, TRAF7, GSTT2B, TMEM126B, UGGT1, SLC26A1, LILRA4, TMA7B, FETUB, LRRC74A, ZNF648, CFAP126, CX3CR1, EDDM3B, KCNT1, CAPN9, MYH7, RFPL2,
GPAT2, GOLGA6C, SAMD7, TMEFF1, CLEC19A, CXorf38, TUBB8B, PXDN, TNFRSF13B, CLRN2, PRSS54, ARSI, ST3GAL4, OR8G5, TMX2, CBX8, GFY, PCDH8, CEACAM8, CHRNA6, TM4SF19, NT5DC4, STAC3, ABCG5, BHLHA9,
DHRS2, SLC39A9, PSMA8, CD72, OR2A2, SLC6A17, TEKT5, CYBB, NWD1, CXorf58, DRC1, KCMF1, ARHGAP33, ERMN, FOXA1, C2CD4A, ITLN1, LORICRIN, ZBTB25, USP36, IL31RA, TTR, RNLS, MED26, AQP7,
ZC3H11C, ABCC9, WASHC2C, TMIGD2, TRMT10C, CXCL2, PCDHA13, CAPS, SIGLEC16, HOMER2, CD8B2, LRG1, JMY, ZNF705B, APOL3, SOX18, CXCR2, C8orf90, SRSF8, GADD45B, HHAT, CYP2A6, PLK3, KLHL35, PDILT,
ERVW-1, EIF5AL1
